Gene set: CPC003 HA1E 24H-chloroguanide hydrochloride-10.0
Species: Homo sapiens
Database: Enrichr library LINCS L1000 Chem Pert
Set type: genes differentially expressed after treatment with a drug or compound
Resource: https://clue.io/

Up-regulated or higher (80):
ABCB6, ADRA1A, ALDH9A1, ALDOA, ANKRA2, ARSD, ATP1B1, ATP6V0A1, BICD2, CACNA1G, CAD, CCND2, CEP76, CHRM3, CLEC1B, CLIP1, COPS2, CPD, CTNNAL1, DENND2D, DNMT1, DOCK10, DSP, DUSP6, DUSP7,
ECPAS, ELK4, EPS8, FKBP1A, FLJ42627, FOXM1, GAPDH, GOSR1, IFT122, IGHMBP2, IGSF9B, IL16, ITGB1BP1, KIF5B, KNG1, LIMCH1, LMO4, MCTP1, NPBWR2, NPHP4, NR4A2, NRXN2, OGT, PATJ, PAX4,
PCNA, PDGFRA, PLCE1, PLEKHH3, PLXNB2, PMP22, PRDM4, PRPF18, PTMA, RELB, RPAIN, SNX11, TAFAZZIN, TANK, TBC1D1, TCF12, WASF3, WNT6, YME1L1, YRDC, ZNF783, ZNF787, ZNF79, ZNHIT2, ZNHIT3,
ZNHIT6, ZSCAN12, ZSCAN16, ZXDC, ZZEF1

Down-regulated or lower (39):
ACSBG1, ADCY2, ALDH3A2, AMOT, ARHGAP25, ASAP3, ATG3, ATP2C1, ATP6V0A2, ATP6V1D, BCAT1, C10orf95, CACNB1, CAPN1, CCL18, CCL5, CD7, CDH2, CPS1, CREM, CRNN, CYP2A7, DEPDC5, DHRS12, DICER1,
EHMT1, GP2, HADHB, HLF, KLF3-AS1, MYDGF, NAXD, NOSIP, NTRK2, PPP1R17, PUM2, RMC1, RNPS1, STAMBP
